Organism: Homo sapiens
Source: Enrichr library LINCS L1000 Chem Pert
Set type: genes differentially expressed after treatment with a drug or compound
Resource: https://clue.io/

Up-regulated or higher (46):
- EIF4E2 (eukaryotic translation initiation factor 4E family member 2)
- CCDC144A (coiled-coil domain containing 144A)
- GYG2 (glycogenin 2)
- CCND2 (cyclin D2)
- ATXN7L1 (ataxin 7 like 1)
- CALM1 (calmodulin 1)
- CDC14A (cell division cycle 14A)
- AZI2 (5-azacytidine induced 2)
- GYS1 (glycogen synthase 1)
- RBM48 (RNA binding motif protein 48)
- ATG12 (autophagy related 12)
- KYAT3 (kynurenine aminotransferase 3)
- CEP97 (centrosomal protein 97)
- AP3S2 (adaptor related protein complex 3 subunit sigma 2)
- BTC (betacellulin)
- REX1BD (required for excision 1-B domain containing)
- ARHGAP25 (Rho GTPase activating protein 25)
- IKBKB (inhibitor of nuclear factor kappa B kinase subunit beta)
- H4C4 (H4 clustered histone 4)
- HEMK1 (HemK methyltransferase 1, mitochondrial release factors N(5)-glutamine)
- C9 (complement C9)
- CCDC93 (CCC complex scaffolding subunit CCDC93)
- HECA (HECA ribonucleoprotein granule regulator)
- ADGRB3 (adhesion G protein-coupled receptor B3)
- AAGAB (alpha and gamma adaptin binding protein)
- EPRS1 (glutamyl-prolyl-tRNA synthetase 1)
- CDH2 (cadherin 2)
- AOAH (acyloxyacyl hydrolase)
- DHX29 (DExH-box helicase 29)
- HNRNPH2 (heterogeneous nuclear ribonucleoprotein H2)
- FCER1G (Fc epsilon receptor Ig)
- ATP6V0C (ATPase H+ transporting V0 subunit c)
- SLC35F2 (solute carrier family 35 member F2)
- GLP2R (glucagon like peptide 2 receptor)
- ATP9B (ATPase phospholipid transporting 9B)
- CREBBP (CREB binding lysine acetyltransferase)
- AIMP2 (aminoacyl tRNA synthetase complex interacting multifunctional protein 2)
- ARHGEF7 (Rho guanine nucleotide exchange factor 7)
- NET1 (neuroepithelial cell transforming 1)
- NPR2 (natriuretic peptide receptor 2)
- GRIN1 (glutamate ionotropic receptor NMDA type subunit 1)
- SCP2 (sterol carrier protein 2)
- CLPP (caseinolytic mitochondrial matrix peptidase proteolytic subunit)
- PLS1 (plastin 1)
- FAM50A (family with sequence similarity 50 member A)
- ADD3 (adducin 3)

Down-regulated or lower (68):
- ACLY (ATP citrate lyase)
- ADARB1 (adenosine deaminase RNA specific B1)
- ADCY9 (adenylate cyclase 9)
- AKAP9 (A-kinase anchoring protein 9)
- ARHGEF18 (Rho/Rac guanine nucleotide exchange factor 18)
- ATF1 (activating transcription factor 1)
- ATP5F1D (ATP synthase F1 subunit delta)
- ATP6V1A (ATPase H+ transporting V1 subunit A)
- B4GALT7 (beta-1,4-galactosyltransferase 7)
- BAG3 (BAG cochaperone 3)
- BNIP3 (BCL2 interacting protein 3)
- CALU (calumenin)
- CAPG (capping actin protein, gelsolin like)
- CCNE2 (cyclin E2)
- CDK16 (cyclin dependent kinase 16)
- CGA (glycoprotein hormones, alpha polypeptide)
- CMAS (cytidine monophosphate N-acetylneuraminic acid synthetase)
- COL4A3 (collagen type IV alpha 3 chain)
- COQ7 (coenzyme Q7, hydroxylase)
- CTTN (cortactin)
- DLEC1 (DLEC1 cilia and flagella associated protein)
- DPT (dermatopontin)
- DTNB (dystrobrevin beta)
- ELOVL6 (ELOVL fatty acid elongase 6)
- ENDOU (endonuclease, poly(U) specific)
- ERG (ETS transcription factor ERG)
- EZH2 (enhancer of zeste 2 polycomb repressive complex 2 subunit)
- FRMPD4 (FERM and PDZ domain containing 4)
- HNRNPH3 (heterogeneous nuclear ribonucleoprotein H3)
- HSPG2 (heparan sulfate proteoglycan 2)
- ID3 (inhibitor of DNA binding 3)
- ID4 (inhibitor of DNA binding 4)
- IKBKE (inhibitor of nuclear factor kappa B kinase subunit epsilon)
- IL1R1 (interleukin 1 receptor type 1)
- IMPDH1 (inosine monophosphate dehydrogenase 1)
- INPP5D (inositol polyphosphate-5-phosphatase D)
- KAT8 (lysine acetyltransferase 8)
- KRT31 (keratin 31)
- LAMB4 (laminin subunit beta 4)
- LIN7A (lin-7 cell polarity scaffold A)
- LOXL3 (lysyl oxidase like 3)
- LPCAT4 (lysophosphatidylcholine acyltransferase 4)
- MCUR1 (mitochondrial calcium uniporter regulator 1)
- MYO10 (myosin X)
- NENF (neudesin neurotrophic factor)
- NPAS2 (neuronal PAS domain protein 2)
- NPEPL1 (aminopeptidase like 1)
- NR3C1 (nuclear receptor subfamily 3 group C member 1)
- NR4A3 (nuclear receptor subfamily 4 group A member 3)
- NSUN6 (NOP2/Sun RNA methyltransferase 6)
- NUP88 (nucleoporin 88)
- OGDH (oxoglutarate dehydrogenase)
- PCNA (proliferating cell nuclear antigen)
- PKLR (pyruvate kinase L/R)
- PPP4C (protein phosphatase 4 catalytic subunit)
- PRAMEF12 (PRAME family member 12)
- RAB3GAP2 (RAB3 GTPase activating non-catalytic protein subunit 2)
- REEP4 (receptor accessory protein 4)
- RPA1 (replication protein A1)
- RREB1 (ras responsive element binding protein 1)
- TAF6 (TATA-box binding protein associated factor 6)
- TBX10 (T-box transcription factor 10)
- TCFL5 (transcription factor like 5)
- TEAD3 (TEA domain transcription factor 3)
- TES (testin LIM domain protein)
- TGFBR2 (transforming growth factor beta receptor 2)
- TRPM3 (transient receptor potential cation channel subfamily M member 3)
- USP7 (ubiquitin specific peptidase 7)

Gene list: CPC013 VCAP 24H-BRD-K72381041-10.0
